Organism: Homo sapiens
Source: Harmonizome dataset LINCS L1000 CMAP Signatures of Differentially Expressed Genes for Small Molecules
Set type: small molecule perturbation
Association: gene-small molecule associations by differential expression of gene following small molecule perturbation
Measurement: gene expression by L1000 assay

Increased expression (134):
FOSB, ZFP36L2, STXBP2, FHL2, PIM1, S100A12, FOSL2, F2RL1, NDRG1, MS4A1, CCNA1, BTG2, SELENBP1, GADD45B, CPA3, FTH1, RGS13, KRT19, SGK1, DLC1, ADAMTS1, KLF6, IER3, HMGCS1, HMOX1,
IGHM, EGR3, CITED2, PDGFA, PPP1R15A, NFIL3, NEFL, LXN, BIK, PLAU, LDLR, BBOX1, CD55, SLC39A8, CA1, RUBCNL, JUN, RCAN1, CXCL8, MMP1, 1060P11.3, ARF6, ZFP36, CD36, DDAH1,
TSC22D1, TFF1, SIK1, ZNF586, INHBA, MAP2K3, BHLHE41, NR4A1, CXCL1, TM4SF1, CCN1, DUSP6, TUFT1, CDKN1C, XIST, SEMA5A, ADRB2, LMCD1, LRRC15, EMP1, CDKN1A, DUSP5, TGIF1, TFF3, S100A9,
DNAJB2, MAP7, JUNB, THBD, ZFP36L1, PLK2, ID1, MCL1, MMP3, KLF2, NEAT1, IL6, ODC1, CCN2, TNFAIP3, IGFBP3, PTP4A1, HSPA6, NCF2, ATF3, CHI3L1, BAMBI, STC1, ETS2, EHD3,
MUC5B, SLC2A3, SLC25A37, MBP, RHOB, GALNT3, KLHL24, PDGFRA, MYB, BCL11A, TFRC, FOS, KRT8, JUND, ARL4C, AGTPBP1, MYC, MAN1A1, EAF2, KLF4, INSIG1, RGS2, CRISPLD2, MPO, SLC1A1,
DUSP2, EGR1, KLF10, NR4A2, DUSP10, IER2, IER5, DUSP1, GDF15

Decreased expression (18):
IFRD2, NIBAN1, LIMA1, ABCG1, BCHE, PPP1R1A, CCNF, CYC1, MECOM, HSPA1A, PLA2G4A, PLEKHA5, VPS28, TMX4, IQGAP2, MEIS2, ITPR1, PLOD2

Gene list: BRD-K06426971_-666_A375_6.0_h_10.0_um
